Organism: Homo sapiens
Source: Enrichr library L1000 Kinase and GPCR Perturbations
Set type: genes differentially expressed after knockdown, knockout, mutation or overexpression of the named gene
Resource: https://clue.io/

Up-regulated or higher (300):
TYW2, PDPR, ZKSCAN5, TAS2R16, SERPINA3, TVP23B, ALCAM, TMEM39A, NOP16, ARL14, BIRC3, PDE6B, CEBPG, PRKAA2, BTRC, KCNH2, CRYGB, FBXO4, HTN3, ZNF224, SIKE1, ABCC5, ZNF839, ZNF675, EGF,
IL5, XRCC4, GIMAP4, PRO2012, RPL13, NUDC, TAS2R8, ZNF155, DMP1, ALOXE3, PRY, PSAP, NPC1L1, RPS6KA5, CCDC81, FAM174B, OGDH, VPS37A, CCT3, H3C1, TEX12, CDKN2A, ZNF112, OGFR, ZNF180,
PMAIP1, CTAGE1, TAS2R14, RIF1, PLPP2, PPP1R3A, ZNF234, BLZF1, FLJ21369, HPCAL1, ZNF460, DNAAF8, RAB27A, TMEM186, ZNF471, SLC25A30, EIF2B5, PYHIN1, CFAP44, CD63, MMP9, HCN4, WTAP, FBXO46, OR12D3,
MED25, IRAK3, TF, ANKRD40, TMEM63A, DBNDD1, SPATA6L, CDK10, IKZF1, RPL18, ADGRL3, NKX3-2, ZNF814, SELP, HMGN5, SLC52A1, HECW1, HYOU1, C1orf50, OSBP, PRKAR2B, H3C6, UNC5C, SLC35A1, RPA4,
RBM26, FAM204A, GPR50, RTEL1, ZIC4, TPT1, STYK1, FKBP15, PLA2G4C, UNC13A, ERC1, SH3TC2, PSMD2, DHDDS, IKBKB, OBSCN, FNDC11, IL23A, ACADSB, NAA50, SPRED2, CEP250, PWP1, ZSCAN32, SLC25A4,
ZNF669, MOS, NFATC3, POLR3B, GM2A, SPI1, OR2B2, DIAPH2-AS1, SCAMP1, DDX27, H2BC15, ULBP1, PAFAH1B1, KHNYN, DNAJC16, EEF2KMT, PRDM13, FGF7, MOAP1, PTPRJ, FTSJ1, PTGDR, SART3, AKAP3, IFNA21,
ADGRB2, HCLS1, NSDHL, KLHL12, TRAPPC6A, NUCLEOLIN, EPHA5, AOAH, BCL10, STK4, KRT36, SEPHS2, ZKSCAN8, CLMN, TFAP4, RNASE4, GON4L, ZC3H15, ALDH1L1, SLC7A10, EDAR, FAM162A, ELL, STAM2, PIDD1,
SLC1A4, KIF24, RPS12, NPHP4, RAPSN, CTNNBL1, ATXN3, ZNF355P, KCNMB4, ELAC2, AP4E1, H2AC13, OAS1, ZNF205-AS1, LNPEP, MAP3K7, PRR14L, FBXO22, UBR2, CTIF, UBE2W, LOC100287483, LCOR, POLI, G3BP1,
BTN2A2, LAS1L, NUP133, DOC2A, DNAH2, ITGA2B, NCBP3, VARS1, STRN, YIPF6, INPP1, CDK5RAP1, LUZP2, CHN2, AMT, C1orf35, LPCAT3, ADAM20, ZNF154, H2AC17, XIAP, ZPBP, CLEC4E, CLTC, LRP2BP,
PI4KB, CYB5B, PVT1, TAF4B, ELOA, SCARB1, ABCA2, CCT8, NOP56, AXIN1, DESI2, STIMATE, SMCHD1, RO60, HUWE1, CA8, H3C2, MTMR12, ZNF480, EYA3, ZNF518A, SMIM2, IFNA16, ITPR1, NPC1,
EPHA3, URB2, MAGEA11, SCAF4, SPCS3, PDAP1, NFKBIB, TXLNG, SNTB2, DKFZP434C153, DNTTIP2, RBFA, RGSL1, GP6, RRN3, ANKFY1, BRWD1, MED28, YIF1B, MTERF1, ERCC1, GRM3, CACNA1D, H3C7, GRM6,
MYLK, BRAF, PLA2R1, GAR1, TXNRD1, H1-3, SLCO1A2, CACNA1B, DOCK3, ATG14, DIAPH3, ZNF225, TRPC3, ABCC9, ACSBG2, FLJ13224, WWOX, OR7C1, TNFRSF9, HTN1, DUSP6, LOC441204, TAS2R9, MARF1, PDPK1

Down-regulated or lower (300):
ABCB11, ABCC3, ABCG4, ACADL, ACTG1, ADAMTS7, ADCY10, ADH5, ADRB1, AGAP2, AGGF1, AGRP, AIMP2, ALPI, ANGPTL3, APC2, ARHGAP10, ARMC7, ASCC2, ATOH1, ATP5F1D, BCCIP, BMP5, BRF1, CACNG4,
CASR, CCDC68, CCDC85B, CCHCR1, CD6, CDADC1, CDC14A, CDCA3, CEBPB, CHEK1, CHEK2, CHRNA2, CHST8, CIITA, CLBA1, CLCN4, CNN2, CNTFR, CNTLN, COBLL1, COG2, COL13A1, CPSF1, CRK, CSNK1E,
CSPG5, CYB561, CYTH3, DCTD, DCUN1D4, DENND2D, DHX34, DIO1, DKFZP434A062, DLD, DLGAP2, DLX6, DNAAF11, DNMT3L, DSC3, DUX1, DVL3, DZANK1, ECSIT, EEF1A1, EGOT, ELMO2, ENTPD2, ERC2, FAAP100,
FAM149B1, FAM182B, FBXO24, FNDC8, FOXL1, FRS3, GABRR2, GALR1, GALR2, GAS2, GDAP1L1, GFRA2, GIPR, GJC2, GLP1R, GLP2R, GMEB1, GNAS, GOLGA6A, GPM6B, GRTP1, GSTT4, GTPBP1, GTSE1, GYS2,
H2AC6, H2BC14, HAAO, HADH, HDGFL3, HERC4, HLA-DOA, HNF4A, HOXB3, HTR3A, HTR6, HYDIN, IFNA2, IFNA6, IGHG1, IL17RC, IL22, INHBB, INKA2, INPP5K, JPT2, KCNC3, KCNJ6, KCNQ4, KIF1C,
KIR3DX1, KLK2, KMT2D, KMT5A, KRT19P2, KRTAP5-8, LARGE1, LARP1, LGALS14, LHX5, LMBR1L, LMTK2, LMX1B, LOC100130741, LOC100506571, LPAL2, LRRC20, LUZP1, MAPK11, MBL1P, MBOAT7, MCAT, METTL16, MGAT1, MGMT,
MKRN7P, MLLT1, MMP16, MRPS16, MTHFR, MXD3, MYCN, MYD88, NAALADL1, NCAPH2, NDFIP1, NDUFA2, NECTIN1, NHLH2, NIPAL3, NKAIN1, NLGN3, NOL10, NOP14-AS1, NR2F6, NRXN1, NSD2, NTN3, NUDT13, NUDT7,
OPHN1, OPLAH, OPRL1, OSBPL7, OSM, P2RY2, PACC1, PACS1, PAH, PAOX, PATZ1, PBX2, PCDHA3, PCNT, PDE11A, PDK2, PFKFB4, PFKL, PIGO, PIK3C2G, PIP4K2A, PIWIL2, PKP3, PLAGL2, PLD2,
PLSCR3, POLG, POPDC2, POU2F2, PPFIA2, PPIP5K1, PPP1R2C, PPP2R2D, PPP2R5A, PPP4R1, PPP4R4, PRDM16, PTPN21, PTPN9, PTPRS, RAD51, RBBP9, RBMXL2, RECQL4, RECQL5, REEP5, REM1, RGR, RGS7, RIMS1,
RITA1, RNF32, RPL19, RPL21, RPL27, RPL32, RPL7A, RPLP0, RPS24, RPS6, RPSA, RWDD2B, SAA3P, SAFB2, SCAF11, SEMA3F, SH3GL1, SHH, SIRT5, SIX5, SLC19A3, SLC22A14, SLC26A1, SLC30A10, SLC30A5,
SLITRK2, SLURP1, SMTN, SNU13, SPATS2, SPN, SPRY4, SPTSSA, SSTR1, SSX5, ST8SIA2, ST8SIA3, STK3, STMN1, SUN1, SUZ12, TADA2A, TADA3, TBR1, TBX10, TCEAL4, TEX13A, TEX261, TFDP1, THEM6,
TIA1, TLX2, TMEM14A, TMEM214, TOM1L1, TP53, TP53AIP1, TRADD, TRIM17, TSSK1B, TTC31, TUBGCP4, UBE2D2, UBE3C, UCHL3, UTF1, VPS33A, WSB2, ZBTB5, ZFTA, ZMAT5, ZNF221, ZNF254, ZNF813, ZNF835

Set: CSNK1E knockdown 96h HT29
